Organism: Homo sapiens
Source: Harmonizome dataset CMAP Signatures of Differentially Expressed Genes for Small Molecules
Set type: small molecule perturbation
Association: gene-small molecule associations by differential expression of gene following small molecule perturbation
Measurement: gene expression by microarray

Increased expression (98):
AAGAB ABCC8 ACO2 ADAM8 AKAP7 ALDH1A2 ANG APBA1 AQP6 ARMCX4 ATN1 ATP12A BIRC3 C11orf16 CA9 CACNA1H CALB1 CASP10 CCDC33 CD58 CFAP69 CLCN4 CNKSR2 COL8A1 CPA2
CR1 CRHR1 DBT DENND3 DGAT1 DOK4 DVL2 EPHB6 ERG28 FGF18 FGF2 FST GADD45GIP1 GPR15 GRIP2 GRM8 GYPB H2BC14 HDAC6 HTR1D ICAM1 IFIT1 IGKV1D-13 IL7R JAK3
KCNJ1 KCNK10 KIF1C KIR2DS1 KLF1 LAMB4 LILRB3 LOC100127972 LPAR1 MAP1A MGAT4C MID1 MIER2 OR2F1 OTOR PARP11 PATZ1 PCDHGA9 PDAP1 PDHA2 PER1 PIGC PPP2R2B PRB1 PRKACA
RASA3 RBMS3 RIF1 RUNX1 RUNX1T1 SFRP4 SIPA1 SLURP1 SPRR2B TBCD TBR1 TCF3 TESPA1 TM4SF1 TMEM176A TRIM3 TRPA1 USP29 WDR55 WRNIP1 XPNPEP1 ZNF304 ZNF711

Decreased expression (99):
- CACNA2D2 (calcium voltage-gated channel auxiliary subunit alpha2delta 2)
- SLC43A1 (solute carrier family 43 member 1)
- LZTS3 (leucine zipper tumor suppressor family member 3)
- AP1S1 (adaptor related protein complex 1 subunit sigma 1)
- TMCC2 (transmembrane and coiled-coil domain family 2)
- BTBD8 (BTB domain containing 8)
- CUEDC1 (CUE domain containing 1)
- ACADSB (acyl-CoA dehydrogenase short/branched chain)
- C3AR1 (complement C3a receptor 1)
- PIGN (phosphatidylinositol glycan anchor biosynthesis class N)
- TRPM2 (transient receptor potential cation channel subfamily M member 2)
- CTRL (chymotrypsin like)
- CDK18 (cyclin dependent kinase 18)
- PPARG (peroxisome proliferator activated receptor gamma)
- OR2B6 (olfactory receptor family 2 subfamily B member 6)
- LHX3 (LIM homeobox 3)
- USB1 (U6 snRNA biogenesis phosphodiesterase 1)
- ADAMTS5 (ADAM metallopeptidase with thrombospondin type 1 motif 5)
- HDAC11 (histone deacetylase 11)
- ZBTB6 (zinc finger and BTB domain containing 6)
- CAMK4 (calcium/calmodulin dependent protein kinase IV)
- CBX8 (chromobox 8)
- RFPL3 (ret finger protein like 3)
- ATG10 (autophagy related 10)
- GMPR (guanosine monophosphate reductase)
- AGMAT (agmatinase (putative))
- RHOBTB2 (Rho related BTB domain containing 2)
- CYP2B7P (cytochrome P450 family 2 subfamily B member 7, pseudogene)
- COQ8B (coenzyme Q8B)
- B3GALT4 (beta-1,3-galactosyltransferase 4)
- IPO8 (importin 8)
- NALF1 (NALCN channel auxiliary factor 1)
- SUZ12P1 (SUZ12 pseudogene 1)
- HOXC4 (homeobox C4)
- DCAF13 (DDB1 and CUL4 associated factor 13)
- CWF19L1 (CWF19 like cell cycle control factor 1)
- SUV39H2 (SUV39H2 histone lysine methyltransferase)
- HOOK1 (hook microtubule tethering protein 1)
- PIM1 (Pim-1 proto-oncogene, serine/threonine kinase)
- CDHR2 (cadherin related family member 2)
- MICOS10P1 (MICOS10 pseudogene 1)
- PDE6C (phosphodiesterase 6C)
- SCN10A (sodium voltage-gated channel alpha subunit 10)
- H2AC16 (H2A clustered histone 16)
- PIM2 (Pim-2 proto-oncogene, serine/threonine kinase)
- SPINK5 (serine peptidase inhibitor Kazal type 5)
- ERCC4 (ERCC excision repair 4, endonuclease catalytic subunit)
- PRRG4 (proline rich and Gla domain 4)
- TFF2 (trefoil factor 2)
- PAX9 (paired box 9)
- BRIP1 (BRCA1 interacting DNA helicase 1)
- ANKH (ANKH inorganic pyrophosphate transport regulator)
- CD8A (CD8 subunit alpha)
- FAM110B (family with sequence similarity 110 member B)
- B3GNT4 (UDP-GlcNAc:betaGal beta-1,3-N-acetylglucosaminyltransferase 4)
- INO80D (INO80 complex subunit D)
- CLCF1 (cardiotrophin like cytokine factor 1)
- RRAGB (Ras related GTP binding B)
- HTR1F (5-hydroxytryptamine receptor 1F)
- DNAI4 (dynein axonemal intermediate chain 4)
- GPR176 (G protein-coupled receptor 176)
- H4C6 (H4 clustered histone 6)
- PLCD1 (phospholipase C delta 1)
- KREMEN2 (kringle containing transmembrane protein 2)
- TCN1 (transcobalamin 1)
- DNMT3A (DNA methyltransferase 3 alpha)
- UCN (urocortin)
- VN1R1 (vomeronasal 1 receptor 1)
- SCN1B (sodium voltage-gated channel beta subunit 1)
- OSGIN1 (oxidative stress induced growth inhibitor 1)
- METTL25B (methyltransferase like 25B)
- ZNF551 (zinc finger protein 551)
- DBF4B (DBF4B-CDC7 kinase regulatory subunit)
- CPB2 (carboxypeptidase B2)
- CLGN (calmegin)
- HTR1E (5-hydroxytryptamine receptor 1E)
- PLEKHO2 (pleckstrin homology domain containing O2)
- KIT (KIT proto-oncogene, receptor tyrosine kinase)
- LOC202181
- PPP1R14D (protein phosphatase 1 regulatory inhibitor subunit 14D)
- ABCA11P (ATP binding cassette subfamily A member 11, pseudogene)
- SYNC (syncoilin, intermediate filament protein)
- PIGQ (phosphatidylinositol glycan anchor biosynthesis class Q)
- RAB3IL1 (RAB3A interacting protein like 1)
- SLC52A1 (solute carrier family 52 member 1)
- EPX (eosinophil peroxidase)
- NPR3 (natriuretic peptide receptor 3)
- STIM1 (stromal interaction molecule 1)
- EXOC5 (exocyst complex component 5)
- KLRA1P (killer cell lectin like receptor A1, pseudogene)
- PLEKHA2 (pleckstrin homology domain containing A2)
- CUL9 (cullin 9)
- DCBLD2 (discoidin, CUB and LCCL domain containing 2)
- C19orf73 (chromosome 19 open reading frame 73)
- SULT1B1 (sulfotransferase family 1B member 1)
- OSGEPL1 (O-sialoglycoprotein endopeptidase like 1)
- CDK6 (cyclin dependent kinase 6)
- FBXO4 (F-box protein 4)
- CHM (CHM Rab escort protein)

Gene set: carbenoxolone-4173
